Dmd Deficiency mouse GSE1025 sample 924
Mus musculus, Enrichr library Gene Perturbations from GEO

Study: GSE1025
Set type: genes differentially expressed after knockdown, knockout, mutation or overexpression of the named gene
Resource: http://www.ncbi.nlm.nih.gov/geo/

Up-regulated or higher (288):
H2-Q7 Rpsa-ps10 Igkv6-23 Cd63 Reep5 Ifi211 Ppib Wdr1 S100a11 Gatm C1qc Tmsb4x Sh3bgrl Cox7c S100a10 Rpl6 Rps10 Ctsd Thbs1 Lyz2 Sparc Rpl37a Rpl13 Rps15a Gm15772
Npc2 H2-Ab1 Ms4a6c Tubb5 Igsf10 Igf2 Pgk1 Dap Cd14 Atp5c1-ps Slc25a4 Itm2b Atp5if1 Rrbp1 Rps16-ps2 Ptms Myh3 Rack1 Arpc2 Cnn3 H2-K2 Acta1 Akr1a1 Cfd Postn
Anxa5 Lmna Lgals3 Rps11 Ptma Kctd12 Atp6v0c Tspo Gm11353 C3ar1 Atp2a1 Lrp1 Dstn Adgrd1 Lsp1 Gm4983 Il10rb Sec61a1 Gapdh Ppia Tpt1 Rps27a Eno1b Ahnak Cdkn1c
Cd53 Gnai2 Atp1b3 Actc1 Rplp0 U2af2 Angptl2 Tubb3 Arl6ip5 Rpl28 Myog Rpl10 Mir686 Hmgn1 S100a4 Aldoa Crip1 Ywhaz Ndufb5 Tmsb10 Ifitm3 Hp H19 Cltc Ctsh
Rpl37 Akr1b8 C3 Rpl3 C1qb C1qa Rrad Gas1 Rps3 Cavin3 Mup7 Rps23 H3f3b Psap Cebpd Rpl7 Arhgdib Rhob Emp3 Gabarap Csf1r Laptm5 Cstb Mybph Rpl10a
Msn Ppp2r5c Cd9 Chrna1 Ankrd1 Cox6a1 Actr3 Rpl18 Mt1 Col4a1 Myadm Tubb6 Ly6e Fn1 Cebpa Pygm B2m Tpm4 Fndc1 Adipoq Serpina3n Rps26 Scx Acta2 Lgmn
Anxa2 Arl6ip1 Ccl8 H2-Aa Tmem176b Sat1 Ccl2 Plac8 Cyp2e1 Ctsz Pkm Rplp1 Tuba1a Mgp Myl12b Myh9 Gsn Rps7 Itm2a Igfbp6 Rps17 Lcp1 Fbln2 Lamp1 Rpl8
Rps18-ps6 S100a6 Ctsb Marcks Rpl27a Ly86 Macf1 Pltp Dnaaf10 Rnf10 S100a13 Tagln2 Col5a2 Cd74 Hif1a Dynll1 Peg3 Tuba1c H2ac6 Tubb2a Hcfc1r1 Spp1 Actr2 Itgb1 Timp1
H2-Eb1 Mup1 Gm11847 Grn Dcn Ca3 Apoe Col1a1 Cyba Csrp3 Ly6a Stab1 Serpinh1 Ppp1r18 H2-D1 Zfp36l1 Aco2 Myh1 Emp1 Col6a1 Hsp90b1 Bgn Serping1 Col1a2 Gpi1
Mmp12 Sprr1b Mt2 Actg1 Pdia3 Ccr2 Ldha Tnni1 Hmox1 Lgals1 Plp2 Cfl1 Myh4 Rnase4 Myl1 Tyrobp Ugdh Anxa4 C4a Myl4 H2-DMa Casq1 Mpeg1 Ugt1a10 Hspa5
Col3a1 Ccl9 Col6a3 LOC674800 Serp1 Tuba1b Ctss Eno3 Lilrb4b Rpl21 Tnnt3 Tmod3 Dpt Anxa1 Rps19 Arpc3 Ftl1-ps2 Serpinb6a Abracl Shisa5 Txn1 App Sft2d1 Lum Surf4
Mfap5 Eef1a1 Mmp14 Tnnc2 Jund H2-K1 Pnp Ctsl Hk1 Rpl19 Ubb Rbm3 Rps3a1

Down-regulated or lower (312):
Isca1, Etfa, Ap4s1, Coq10a, Samm50, Syngr2, Phlda3, Sar1b, Hspe1, Hspb2, Sypl1, 4833439L19Rik, Nop10, Suclg1, Mllt3, Mfn1, Pgam2, Ppp1r3c, Amd2, Apba3, Zfp91, Cd24a, Elob, Paip2b, Strn3,
Pgm2, Pigr, Art3, Vbp1, Ndufa9, Pdha1, Saraf, Alas1, Abhd16a, Psmb7, Ppp1cb, Mstn, Sucla2, Slc25a20, Tuba8, Cox7a2, Tlcd4, Rps6ka2, Ubl3, Phtf2, Ccng1, Tnks2, Drap1, Ndufa13, Kpna1,
Adsl, Phyh, Srpra, Agl, Fermt2, Ndufa7, Atp5po, Csde1, Mgst3, Immp1l, Trp53inp2, Lgalsl, Abcd3, Ndufb9, Fxyd1, Rab12, Ndufs1, Ndufs3, Hdlbp, Nrap, Bin1, Amot, Rabac1, Dpm1, Cystm1,
Myl3, Mb, H2bc4, Sqstm1, Nudt4, Psmd1, Ak1, Fem1a, Ndufs2, Ndufb8, Eci1, Eif4a2, Hk2, Nrep, Rnaset2a, Mrpl18, Atf4, Rmnd5a, Ube2l3, Mlf1, Ankrd28, Timm8b, Morf4l1, Vdac3, Sdhd,
Fmc1, Msrb1, Uqcrc2, Cnbp, Tpm2, Mrpl51, Svil, Fth1, Me1, Myoz1, Ldb3, Acyp1, Aimp2, Slc12a2, Tle5, Park7, Higd2a, Ube2b, Ginm1, Kpna3, Prdx1, Sgcg, Ss18l2, Eef1a2, Mpc2,
Rab18, Mapk12, Gstm5, Ugp2, Sdha, Mrps21, Uqcrb, Rpl41, Uqcrc1, Pxmp2, Art1, Egln1, Ube2d3, Rps6, Tpm3, Ube2g1, Cab39, Cd164, Pafah1b1, Selenot, Ckmt2, Retreg1, Nek7, Myl2, Lpl,
Capza2, Uqcr10, Pfkm, Eif3j1, Rbm38, Rtraf, Coq9, Pdhb, Slc25a25, Sgca, Aqp4, Cacna1s, Hadhb, Gys1, Mdh2, Phkg1, Acot13, Sun2, Snx3, Phka1, Ndufa11, Dscaml1, Ndufs6, Mtch2, Glrx3,
Ndufc1, Atp5pf, Cs, Uqcr11, Ndufv1, Cul3, Adam5, Twf2, Tomm7, Atl2, Cox6a2, Prdx3, Fh1, Ryr1, Dld, Romo1, Cbfb, Tmem70, Hint1, Adss1, Gyg1, Timm17a, Timm23, Acaa2, Abcb4,
Clip1, H1f2, Ndufa8, Kif1c, Gsk3a, Timp3, Pdcd5, Ubac1, Tmem223, Cox5b, Rtn2, Gpcpd1, Kdg4, Ech1, Psma6, Ank1, Tob1, Hrc, Pkia, Psmb6, Sod1, Anapc5, Rnf11, Cisd1, Hadh,
Vapa, Usp9x, Arfgap2, Sh3bgr, Ube2r2, Hikeshi, Mrpl30, Ppm1a, Ccdc6, Ndufb10, Acadm, Ptp4a1, Mbnl1, Etfb, Mrpl23, Sdhb, Tmem126a, Ptp4a3, Ank, Actn3, Rtn4, Psmd6, Ogdh, Fabp3, Ndufa5,
Cox7b, Prnp, Slc38a4, C2cd2, Gpc1, Pdk4, Jtb, Eif1, Sypl2, Cpe, Grcc10, Ndrg2, Nnt, Txnip, Cox6c, Psme4, Lpin1, Pla2g12a, Zwint, Cox7a1, Oxct1, Cfl2, 2310061I04Rik, Ndufab1, Mat2a,
Nr4a1, Golga4, Atp5f1c, Chchd3, Slc2a4, Cmbl, Ubc, Sdhc, Pfn2, Nkiras1, Pde4dip, BC004004, Maf1, Pptc7, Micos10, Ndufv3, Idh3g, Tab2, Schip1, Cox8b, Pdlim3, Cdv3, Marchf6, Acyp2, Bpgm,
Bnip3, Zfand5, Ptp4a2, GM20341, Slc25a11, Xpr1, Sgk1, Ndufb11, Phpt1, Six2, Usp2, Slc37a4
